Set: CPC006 HCT116 6H-piplartine-10.0
Species: Homo sapiens
Database: Enrichr library LINCS L1000 Chem Pert
Set type: genes differentially expressed after treatment with a drug or compound
Resource: https://clue.io/

Up-regulated or higher (129):
SHTN1, INPP5B, EDA, LMO4, CSN1S1, SLC29A1, CFLAR, DRD1, PPID, IL16, CLN5, ZXDC, PAX4, PDE6G, ADRA1A, ANGEL2, JMJD7, NPHS2, DYNC1LI2, CLN3, OGFRL1, CETN1, VIPAS39, CD40, GNAI3,
DTL, GAS2, BRAP, HAVCR1, ADAMTS8, LPAR2, GFAP, MAP2K2, ZFAND5, CBLL1, IFT81, HNRNPA3, UBQLN2, DBI, CTRB2, CDK5R1, GYG2, ZXDB, PTK2B, EI24, CRTAP, BSPRY, TBC1D1, DVL1, IQCH,
CCKAR, IDUA, CCND2, MEIS3P1, BBS4, MTMR7, EXT1, IFNGR1, ATOSB, SPAG1, BTN2A2, ABCC6, HEBP1, IER3IP1, CAMK2B, CEP104, ACAA2, LRPAP1, GM2A, DTNA, NFX1, ITIH3, IL27RA, IRF5, NSUN6,
EHD2, CASKIN2, AK2, P4HA2, HBB, ODR4, ZSWIM1, NCR3, HSPA1L, NREP, TGFB1, HUS1, ETV2, KDM5B, IL17RC, HUNK, GTPBP8, HLTF, PHGDH, BCL7C, APEH, DICER1, COX7C, ZWILCH, IRS4,
COLQ, CYP2W1, PRPSAP2, FOXC2, ZWINT, MROH9, BBIP1, ZNF586, LAMP2, HLF, HTR5A, KAZN, OXSR1, CAST, PPP2R5A, ARIH2, EPS15, IGHM, VWA7, MNAT1, NBR1, HSP90B1, KAT8, NEU2, PLCE1,
ADH5, DDX4, CEP97, MT1G

Down-regulated or lower (76):
ABCD3, ACTN2, AMACR, AP3S2, APLNR, ASAP3, ASGR2, ATP6V1C1, ATXN7L1, B4GALT1, BAHCC1, BHLHE40, BRCA2, CCDC33, CCDC40, CCR9, CD209, CDC42BPA, CDC42EP4, CDC45, CDK13, CHIC2, CHN2, CHRNG, COG7,
COL4A3, COMMD8, CREB1, CYLD, DEPDC5, DGKA, DHRS9, DNAJC22, DOK2, DSN1, DUSP3, ECPAS, EIF3K, ETHE1, FBN1, FBXO11, FEM1B, FZD1, GRB10, GRN, HLA-DMA, IFT122, IFT74, INPP1, IPO13,
IPO9, JADE2, JMJD6, KIAA0319L, LINC01565, MAPKAPK2, MSH6, MTCL1, NHLRC2, NRIP1, PLEKHM1, PPAT, PPP2R5D, PTPRF, RAB11B, RUVBL1, SMNDC1, SMYD3, TEX41, TP53BP1, ZMYM2, ZNF593, ZNF821, ZNF83, ZNF862,
ZNF91
